Set: CPC006 MCF7 6H-su11652-10.0
Species: Homo sapiens
Database: Enrichr library LINCS L1000 Chem Pert
Set type: genes differentially expressed after treatment with a drug or compound
Resource: https://clue.io/

Up-regulated or higher (69):
ABI2, ABR, ADCY9, AKAP13, ALG12, AMDHD2, ANKRA2, AOX1, APOA1, ARHGAP11A, ARHGAP19, ARHGAP22, ARID5B, ASMTL, CACNA1I, CAPN10, CARMIL1, CAV2, CCR1, CD44, CENPS, CEP76, CHD8, COPS7B, COPS8,
COQ8A, DDX31, DGCR8, DPT, GYG2, HAVCR1, HNRNPH2, HSPA1L, IDUA, IER3IP1, IFNGR1, IL13RA1, IL16, IPO7, IPPK, ITGB1BP1, ITPR1, KAZALD1, KCNK1, KCNK5, KDM6A, KIF22, KNL1, L1CAM, L1TD1,
LDB3, MAB21L1, MPP3, NCR3, NPRL3, PNP, PPP1R10, PRKCI, PROM1, PTMA, RENBP, RHPN1-AS1, SYK, TANK, TBC1D1, TJAP1, TMEM156, UTP14A, ZWILCH

Down-regulated or lower (54):
AFM, ANKRD12, ANKRD36BP2, AOAH, AP3S2, ARHGAP25, ATP6V1D, B3GAT3, BABAM2, BHMT2, C2, CA5BP1, CACFD1, CASKIN2, CCDC33, CCR3, CD33, CDKN2A, CMKLR1, COL4A6, COMMD4, CTNND1, DHRS2, DHRS7B, DNAAF2,
DNAH3, DOK4, DPP4, DPYD, DRD1, DSCR4, EEF1D, EGFR, EPHA3, ERGIC3, ERN1, FBXW4P1, FGF2, GABRA4, GGTLC2, HTATSF1, HTR2C, HTR3A, PLEKHH3, PRB1, PVRIG, PYGL, STUB1, TLE6, TOR1A,
TSPAN3, WDR83OS, ZSCAN12, ZYX
